# Etidronate-1005 mg/kg in Water-Rat-Heart-1d

Organism: Rattus norvegicus
Source: Enrichr library DrugMatrix
Set type: genes differentially expressed in rat or human cells and tissues after a compound
Resource: https://ntp.niehs.nih.gov/drugmatrix/

Up-regulated or higher (291):
Abra, Acadl, Acadvl, Acat1, Acot13, Actn2, Acy1, Akap17a, Akt1, Alas1, Alkbh3, Amfr, Anapc11, Anapc5, Ank2, Ankrd10, Ankrd13c, Ap2m1, Apol9a, Araf, Arhgap21, Arl2bp, Arl6ip5, Asb8, Atf3,
Atp1b1, Atp5f1a, Atp5f1c, Atp5mc3, Atp5mf, Atp5po, Babam2, Bag1, Bag3, Bag6, Bckdhb, Bola1, Brox, Btg2, Bzw2, C1qbp, Cav1, Ccdc141, Cd276, Cdv3l1, Chchd3, Chmp5, Chpt1, Churc1, Cic,
Cidea, Cisd3, Clk4, Cmc1, Cnn3, Cops2, Cops4, Cops6, Coq3, Coq7, Coq9, Cox17, Cox5a, Cox6a2, Cox7b, Cpt1b, Cr1l, Crat, Cryab, Dcn, Depp1, Dgat2, Dgcr6, Dhrs7c, Dlc1,
Dnajc15, Dock9, Dsp, Dync1li2, Echdc2, Eef1b2, Eef2, Eif2b4, Eif3h, Eif4e, Eif5b-ps1, Emc10, Enc1, Ephx2, Etfb, Fabp4, Fahd2a, Fam120a, Fam76a, Fam98a, Fbxw5, Flna, Gbe1, Git2, Glrx3,
Glul, Gpc1, Gpcpd1, Gpihbp1, Gstp1, Hhatl, Hmgb1, Hnrnpm, Hspa8, Hspb6, Hypk, Ifngr1, Ifrd1, Ilk, Ipo13, Irak1, Irf2bpl, Itgb1bp2, Itpa, Jtb, Kansl2, Kars1, Kdelr1, Kdelr2, Klf6,
Klf9, Kmt2b, Kpna3, Lama4, Laptm4b, Ldb3, Ldha, Ldhb, Lgals1, Lmcd1, Lmod2, LOC690109, Lrg1, Lrpprc, Ltap1, Lypla1, Mdh2, Mfn2, Mgp, Mlycd, Mmp14, Mrpl27, Mrpl28, Mrpl4, Mrps30,
Mrps35, Msl3, Mtarc2, Mylk3, Mypn, Ncoa1, Ndufa3, Ndufaf8, Ndufb5, Ndufb7, Ndufb8, Ndufs2, Ndufs6, Ndufv2, Nek7, Nlgn2, Nme2, Nomo1, Ntmt1, Obscn, Optn, Pacc1, Palm2akap2, Park7, Pccb,
Pcolce, Pde4dip, Pdlim1, Pdlim3, Per1, Pfdn2, Phldb1, Pkp2, Plaat3, Plcg1, Pln, Pmpca, Poglut3, Ppp1r14c, Ppp3ca, Psma2, Psma5, Psmb4, Psmc1, Psmc2, Psmc5, Psmd2, Psme1, Psme4, Ptcd3,
Ptp4a3, Pts, Pxmp2, Pyroxd2, Qki, Ran, Rbbp7, Retsat, RGD1564906, RGD1565157, Rnase4, Rnpep, Rpl12, Rpl21, Rpl23, Rpl29, Rpl32, Rpl35a, Rps10, Rps17, Rps19, Rps20, Rps3a, Rps5, Rps6,
Rps7-ps20, Rps8, Rsl1d1, RT1-DMb, Rxrg, Samm50, Sdhb, Selenoh, Selenom, Sesn1, Sh3bgr, Sik1, Smarcc1, Smarcd3, Smpd1, Snrpel1, Sod1, Son, Sorbs1, Sparcl1, Spns1, Spop, Sptbn1, Stk10, Sub1,
Sugp2, Tcf4, Tcp1, Tfam, Tfb2m, Tgoln2, Timm10, Tle5, Tmed9, Tmem11, Tmem134, Tmem150a, Tmem204, Tmem256, Tmem38a, Tmem50a, Tmem82, Tnfaip1, Tnnt2, Tob2, Tpm1, Trak1, Trim35, Ttc7b, Ube2j2,
Ugp2, Uqcrh, Urod, Use1, Vdac2, Vdac3, Vegfa, Vim, Wdr13, Xirp1, Xpo7, Ybx1, Zc3h15-ps3, Zfp219, Zfp330, Zfp638

Down-regulated or lower (308):
Abca1, Acaa2, Acsl1, Acta1, Adora3, Adprhl1, Agl, Agrn, Ak3, Akr1a1, Akr1b1, Alpk3, Anxa5, Apoo, Aqp7, Arf4, Arf5, Asic3, Atad1, Atp5f1d, Atp5mc1, Atp5mc2, Atp5pb, Atp6v1c1, Azi2,
Banf1, Bmal1, Bola3, Brd2, Bri3, Bsg, Btbd1, Bzw1, Calm3, Canx, Casq2, Cavin1, Cavin3, Ccdc47, Ccl6, Ccng1, Cd1d1, Cd36, Cd48, Cdk19, Chst10, Cisd1, Ckap5, Ckm, Clu,
Coa5, Col4a1, Col4a5, Col5a1, Copb2, Cops9, Cox7a2l, Cox8b, Cpd, Cs, Cse1l, Cstb, Ctbp1, Ctdsp1, Cxxc5, Cyb5a, Cyb5b, Cycs, Dab2ip, Dapk1, Ddx1, Ddx6, Dennd5a, Dlat, Dnaja2,
Dram2, Dusp7, Echs1, Efr3a, Egln1, Egln3, Ehd4, Eln, Emc6, Faap24, Fam111a, Fbxw11, Fech, Fh, Fhl1, Fhl2, Fkbp1a, G0s2, Gabarap, Gadd45a, Gatad2b, Gda, Gdi2, Gfm1, Gga3,
Gja1, Glod5, Gnat3, Golga4, Gpr21, Grpel1, Gsta2, Gypc, Hacd1, Hadh, Hadhb, Hand1, Hcfc1r1, Hfe, Higd2a, Hipk1, Hmga2, Hopx, Hprt1, Hrc, Hspb7, Hspb8, Hspe1, Id3, Idh3g,
Idi1, Igfbp5, Immt, Inhbe, Irx4, Kcna2, Kcnk3, Kgd4, Khk, Lage3, Lamp1, Ldhal1, Lias, LOC312678, Ltbp4, Luc7l2, Lynx1, Maf1, Map2k1, Map3k12, Mapk1, Mef2a, Mfap5, Mfge8, Mgat3,
Micos10, Mims1, Mmp2, Mpc1, Mrfap1, Mrpl16, Mrps14, Mrps24, Mrps5, Mtch2, Mtx2, Myadm, Myadml2, Myl3, Napa, Ndufa10l1, Ndufa5, Ndufb10, Nedd4, Nipsnap1, Nnt, Nptxr, Nrep, Ntm, Nudt4,
P4hb, Pabir1, Pacsin3, Papss1, Pcmtd2, Pcsk6, Pdk1, Pecr, Penk, Perp, Pfdn1, Pgam1, Pgk1, Phlda3, Pklr, Pla2g5, Plekha1, Pmp22, Pnpt1, Pnrc1, Pnrc2, Pole4, Popdc1, Popdc2, Postn,
Ppa1, Ppm1a, Ppp1cc, Ppp1r3c, Ppp1r9b, Ppp2ca, Ppp2r1b, Prc1, Prph, Prpsap2, Psma1, Rab11a, Rab11b, Rab29, Rab3a, Rab5if, Raly, Rarres2, Rbis, Rbpms, Rcan2, Rhot1, Rnasek, Rnf10, Rnf114,
Rnf5, Rpl10, Rpl10a, Rpl39, Rpl6, Rpp14, Rpsa, Rrad, Rraga, RT1-Da, Rtl8a, Rtn1, S100a4, Sar1b, Schip1, Scoc, Scp2, Sec11a, Selenop, Selenow, Sfr1, Sft2d1, Sirt5, Slain2, Slc16a1,
Slc25a3, Slc25a4, Slc2a4, Slc35f5, Slc38a2, Slc48a1, Snw1, Snx3, Sod2, Sorbs2, Sox18, Sparc, Spink8, Srsf11, Srsf5, Ssr2, Stmn1, Stmp1, Suclg1, Tacr1, Tagln2, Tceal9, Tcp11l2, Thada, Timm17a,
Timm23, Tjp1, Tmed2, Tmem126a, Tmem14c, Tmod1, Tnfsf12, Tnni3, Tnni3k, Tns1, Tpm4, Trim28, Trim63, Trim72, Tsc22d4, Tsen15, Tuba1b, Tubb4b, Txn1, Txnip, Ube2b, Ubqln1, Ucp2, Uncx, Uqcrc2,
Vps29, Vps51, Wbp2, Wls, Ywhah, Zeb1, Zfp36l1, Zfx
